Organism: Homo sapiens
Source: Harmonizome dataset NIBR DRUG-seq U2OS MoA Box Gene Expression Profiles
Set type: drug perturbation
Association: gene-drug perturbation associations by differential expression of gene following drug perturbation
Measurement: gene expression by RNA-seq

Increased expression (7):
- TMEM258 (transmembrane protein 258)
- FAU (FAU ubiquitin like and ribosomal protein S30 fusion)
- RPL30 (ribosomal protein L30)
- NDUFA2 (NADH:ubiquinone oxidoreductase subunit A2)
- RPL35 (ribosomal protein L35)
- UQCR11 (ubiquinol-cytochrome c reductase, complex III subunit XI)
- C12orf57 (chromosome 12 open reading frame 57)

Decreased expression (2):
XPO6, CHAC1

Gene set: BE-34-JO19_0.01uM
Dose=0.01uM, EIF2B4 modulator;Inhibits UPR, reactives translation targeting EIF2B4 (Novartis)
